AE-70-QB23_0.1uM
Homo sapiens, Harmonizome dataset NIBR DRUG-seq U2OS MoA Box Gene Expression Profiles

Dose=0.1uM, Trifluperidol targeting CYP2D6 (Novartis, 5567)

Link: https://pubchem.ncbi.nlm.nih.gov/compound/5567
Set type: drug perturbation
Association: gene-drug perturbation associations by differential expression of gene following drug perturbation
Measurement: gene expression by RNA-seq

Increased expression (7):
CCT7, PPDPF, VIM, TRMT112, TUBB4B, EIF5AL1, GNA12
